Gene list: BRD-K19220233_JNK-9L_HME1_3_h_1.11_um
Species: Homo sapiens
Database: Harmonizome dataset LINCS L1000 CMAP Signatures of Differentially Expressed Genes for Small Molecules
Set type: small molecule perturbation
Association: gene-small molecule associations by differential expression of gene following small molecule perturbation
Measurement: gene expression by L1000 assay

Increased expression (30):
- 1060P11.3
- ADH1B (alcohol dehydrogenase 1B (class I), beta polypeptide)
- ADIPOQ (adiponectin, C1Q and collagen domain containing)
- BCHE (butyrylcholinesterase)
- BEX3 (brain expressed X-linked 3)
- BRCA1 (BRCA1 DNA repair associated)
- CFI (complement factor I)
- EML3 (EMAP like 3)
- EPCAM (epithelial cell adhesion molecule)
- FGF13 (fibroblast growth factor 13)
- GDPD5 (glycerophosphodiester phosphodiesterase domain containing 5)
- HLA-DPB1 (major histocompatibility complex, class II, DP beta 1)
- IGHMBP2 (immunoglobulin mu DNA binding protein 2)
- MAGEA3 (MAGE family member A3)
- MAGEA6 (MAGE family member A6)
- MUC5B (mucin 5B, oligomeric mucus/gel-forming)
- NR3C1 (nuclear receptor subfamily 3 group C member 1)
- OBSL1 (obscurin like cytoskeletal adaptor 1)
- PLA2G2A (phospholipase A2 group IIA)
- PLIN1 (perilipin 1)
- PPP1R1A (protein phosphatase 1 regulatory inhibitor subunit 1A)
- PSPH (phosphoserine phosphatase)
- PTP4A3 (protein tyrosine phosphatase 4A3)
- RASGRP1 (RAS guanyl releasing protein 1)
- RBP4 (retinol binding protein 4)
- SLC26A2 (solute carrier family 26 member 2)
- SULF1 (sulfatase 1)
- THAP11 (THAP domain containing 11)
- TPD52L1 (TPD52 like 1)
- TWIST1 (twist family bHLH transcription factor 1)

Decreased expression (46):
BTG2, ZNF185, ADO, PLPP3, ADRB2, TACSTD2, TXNDC9, TM4SF1, PBX3, CCNG2, PDGFA, ZFP36, TNFAIP3, PDZK1IP1, HAT1, VCL, MYC, JUNB, GPRC5A, EIF5, PFKP, IER3, CDCA4, HMOX1, JUN,
MPO, RRS1, DUSP6, PTGER4, JAG1, ADM, COL4A5, GADD45B, SLC38A1, CAMK2N1, S100A2, NEFH, MARCKS, SDC4, CBLB, DDIT4, EFHD2, CD24, CSTA, SNAP25, KLF4
